# Colchicine-2000 uM in DMSO-Rat-Primary rat hepatocytes-0.67d

Organism: Rattus norvegicus
Source: Enrichr library DrugMatrix
Set type: genes differentially expressed in rat or human cells and tissues after a compound
Resource: https://ntp.niehs.nih.gov/drugmatrix/

Up-regulated or higher (329):
A2m Abcc2 Abhd2 Acadm Acads Acsl1 Acta2 Actl6a Adora3 Adprs Adtrp Ahcy Ak3 Akr1a1 Akr1c14 Alg5 Ammecr1l Anp32a Apoa1 Apoa2 Apoc1 Arf4 Arfgef1 Arl6ip5 Armc10
Arpin Asns Atf3 Atp5mc3 Babam2 Bag2 Bag3 Banf1 Baz1b Bkgd Brd2 Bud31 Bysl Bzw1 C13h1orf115 C3 C9 Canx Ccdc51 Ccng1 Cdh1 Cdk11bl1 Cdkn1a Cfi Chchd3
Chmp5 Clta Cnih4 Cnot7 Cnppd1 Cnpy3 Cog2 Cog3 Copa Copb2 Copg1 Cops2 Cops4 Cox7b Cp Creld2 Cth Ctsf Ctsl Cul3 Cyp1a2 Cyp2c6 Cyp3a18 Cyp3a23-3a1 Dctn5
Ddx1 Dgat2 Dlat Dnajb9 Dnajc3 Dram2 Dstn Dusp2 Dusp22 Dynll2 Echs1 Eef1b2 Efr3a Eif4a1 Eif4e2 Emc10 Epcam Ephx1 Erlin1 Etf1 Fahd2a Fam107b Fat1 Fbxw11 Fetub
Fth1 Gadd45a Gars1 Gclc Gdi2 Gfer Glod5 Gnai3 Golga7 Gpat4 Gpbp1 Gpx2 Gspt1 Gsta2 Gstm1 Gsta3 Gstp1 H1f0 Hao2 Hcfc1r1 Herc4 Herpud1 HIAT1 Hikeshi Hmga2 Hmgn1
Hmox1 Hnrnpf Hsd17b6 Hspa5 Hspa8 Hspb8 Iars1 Ifrd1 Ing4 Itgb1 Itih4 Kansl1l Kcna2 Kdelr1 Pnp Lamp2 Larp4b Ldha Ldhal1 Litaf Lrrfip1 Lypla2 Mal2 Manba Mapk6
Mgat3 Micos10 Minpp1 Mmp2 Mogs Mrpl16 Mrpl41 Mrpl9 Mrps23 Msmo1 Mst1 Mtus1 Myadm Myh9 Naxd Ndfip1 Ndufb10 Nek9 Ngdn Nlgn2 Nme1 Nploc4 Npm1 Nqo1 Nr0b2
Nrep Nupr1 Olig1 Oser1 P4hb Pabir1 Pacc1 Park7 Pcbp1 Pccb Pdcd6 Pdia3 Pdia4 Pecr Pelo Pgap6 Pgrmc1 Phb2 Pi4ka Pigr Pitrm1 Pkp2 Plat Plbd2 Plekhb2
Plk2 Plrg1 Pmvk Pnpla2 Pon1 Popdc2 Ppif Ppm1b Ppp1cb Prdx1 Prkci Prph Psma1 Psmb10 Psmb7 Psmc1 Psmd13 Psmd5 Psme3 Psme4 Pten Ptgr1 Ptpn11 Pttg1ip Rab21
Rab5if Ran Rarres2 Rars2 Rbbp7 Rbis Rbm10 Rbm3 Reep6 Rfwd3 RGD1561117 RGD1561181 RGD1563521 Rhoa Rida Rnf10 Rnf130 Rnf7 Rnh1 Rpl10 Rpl10a Rpl12 Rpl23 Rpl39 Rps11
Rps15 Rps19 Rps6 Rrp7a Rsad2 Rtcb S100a10 Sars1 Scamp2 Scamp4 Sdcbp Sdhb Sec22b Sec23b Selenbp1 Selenof Selenop Serp1 Serpina3c Serpina3m Serpina3n Sertad1 Sf3b2 Skap2 Skic8
Slc27a2 Slc2a2 Slc31a1 Slc35f5 Slc3a2 Slc48a1 Slc4a4 Smad5 Smim14 Snx3 Sorbs2 Spp2 Srsf5 Srxn1 Stap2 Stk10 Stk38 Sult1e1 Sypl1 Tacr1 Tbca Tfam Tfrc Timm13 Tm4sf4
Tm9sf2 Tmed2 Tmem14c Tmem222 Tmem256 Tomm22 Tpm4 Tpp1 Tpt1 Trappc10 Tsen34 Ttn Tubb4b Tubb5 Uba2 Ube2j1 Ube2j2 Ubl3 Ugdh Usp5 Vdac2 Vkorc1 Vmp1 Vps51 Wdr83os
Ybx3 Zfand6 Zfp688

Down-regulated or lower (271):
Vdac3, Ndufb11, Shfl, Tagln2, Prkd2, Tmod3, Dalrd3, Selenoh, Havcr1, Mrfap1, Larp7, Grk2, LOC120101643, Lurap1l, Slc31a2, Pitpnb, Scp2, Cyp2c22, Guk1, Cisd1, Dst, Cisd3, Psmd4, Mmp14, Pfdn5,
Erp29, Tagln, Rnf19a, Polr1h, Cyp51, Ddi2, Vps9d1, Adss2, Oas1k, Macroh2a1, Esam, Hprt1, Tceal9, Cd63, Cnp, Pts, Cdv3l1, Atp6ap2, Tsku, Arhgef7, Mast4, Kdelr2, Mrpl45, Dsp, Tes,
Gc, Bsg, Wdr1, Nedd8, Pole4, Txndc12, Txn1, Xpo1, Swi5, Acaa2, Pgm2l1, Pqbp1, Lcn2, Rras, Slc39a4, Hdhd5, Orm1, Alb, Fnbp4, Ephx2, RGD1564906, Btf3, Cxcl9, Cox5a, Pdcd6ip,
Enpp3, Prr13, Dhrs1, Mtarc2, Furin, Eif4ebp1, Lgals3bp, Cr1l, Nsa2, Mdh2, Plcg1, Fkbp11, Trak2, Apoa5, Hp, Naxe, Rheb, Atp6v1c1, Wsb2, Btg2, Grhpr, Psmb3, Ddx50, Timcc, Itih3,
Serpinb9, Bri3, Adam15, Cavin3, Gnb1, C1h11orf98, Pdrg1, Puf60, Yrdc, Hrg, Slc25a3, Tcp1, Stmp1, Fcgrt, Ndufa3, Eef1g, Gbe1, Uqcrc2, Dync1i2, Sumo3, Uqcrh, Ndufaf8, Depp1, Tulp3, Egln1,
Parp2, Comt, Lgals3, Urah, Cdc50a, Nme2, Acadl, Rps17, LOC685548, Eif5, Rbp1, Col18a1, Zfp219, Usp18, Tnfrsf9, Ca3, Nup37, Tmem254, Rps10, Mterf4, Ndufb7, Il15, Rpl6, S100a16, Clu,
Ccl2, Cops9, Sec11a, Lage3, Sptbn1, Cyp2c11, Il10rb, Dis3l, Sh3bgr, Ndufb8, Apoe, Ube2g2, Renbp, Tmem43, Nfe2l2, Atp5po, Eif4g2, Rps3a, Cope, Cdh17, Fmo5, Flna, Ccz1, Cuta, Psme1,
Ube2r2, Thoc5, Kcnj8, Npc2, Prelid1, Psmb9, Gadd45gip1, Mgst1, Nme3, Nit1, Gusb, Pgk1, Gpnmb, Pum3, Bex3, Dus1l, Cdc42, Tgm2, Babam1, Nipsnap1, Vps25, Comtd1, Atp5f1c, Tecpr1, Prdx2,
Churc1, Ntmt1, Lamp1, Tmed9, Serping1, Irak1, Nedd4, Pgap2, Azgp1, Pnrc1, Snrpel1, Slc22a18, Cfl1, Atp5pb, Ddx42, Plaat3, Zwint, Ppa1, Mat2b, Rack1, Smox, Fam111a, Psma6, Copz1, Zfp36l1,
Psme2, Cd14, Slc22a1, Ndufa5, Ilk, Snw1, Lamtor1, Polr2g, Aplf, Eif2s2, C1qbp, Immt, Clk2, Esd, Clcc1, Cd2ap, Cnn3, Abcb11, Sod1, C2, Atp5mc2, Cd276, Cideb, Cyp1a1, Agrn,
Pdlim1, Rbpms2, Srsf11, Ufsp2, Ostf1, Rpl32, Bms1, Rpl21, UGT1A6, Rnaset2, Dnajc15, Net1, Wfdc2, Urod, Pgam1, Mgmt, Sae1, Ajuba, Tmem50a, Mrpl17, Jtb
